GSK2606414
Homo sapiens, Harmonizome dataset DeepCoverMOA Drug Mechanisms of Action

Link: https://pubchem.ncbi.nlm.nih.gov/compound/53469448
Set type: drug perturbation
Association: gene-small molecule associations by differential expression of gene following small molecule perturbation
Measurement: protein expression by mass spectrometry

High expression (100):
NCKAP1L, UPP1, NRP1, CHAC1, NIBAN1, SLFN5, PLAU, RBCK1, PCK2, IFRD1, SERPING1, SESN2, SERPINB8, KCNN4, MYH4, SLC1A4, SRD5A3, AXL, GTPBP2, SERPINE1, KLK6, HOXB9, DUSP5, PLAUR, LAMC2,
GDF15, RAB40C, NCOR1, SPRY4, MYH6, PPARD, ARHGEF2, PLIN2, FAM110C, MT1X, THSD4, PDE2A, TASP1, LTBP3, IBTK, LRATD2, TINAGL1, SLC7A1, ERN1, DUSP4, DDIT4, BCL2L12, SIPA1L2, FOSL1, JUNB,
GPT2, SLC7A11, ALPK1, CLGN, SESN1, ITGA3, KLF4, SDSL, CEBPB, SLC6A9, SRF, FLYWCH1, ERRFI1, ABCC10, PYGB, SLC43A2, CALB2, SDC4, MT2A, TCEANC2, LAMB3, SEL1L3, PVR, SH3KBP1, TNFRSF6B,
KIAA1191, TPM4, ZNF561, R3HDM4, FLNA, CCPG1, F5, FAM241A, RIOK3, ASNS, MT1L, GPCPD1, CDCP1, DEDD2, ARHGEF28, MICAL2, TNFRSF10B, IGFBP6, PAH, C2orf42, S100A14, TUBE1, ZC3HAV1, LRRC8D, SKIL

Low expression (99):
MYH7, CYP1A1, CTDSPL2, BAIAP2, AZGP1, IFIT1, FAM20C, HMGCR, PIP, MSLN, ANKRD10, RETREG1, PSRC1, CDC25B, KICS2, APBB1, CCN3, TYMS, SCARA3, ZRANB1, DIXDC1, PCSK9, KITLG, RNF141, PCSK6,
TMEM205, COBL, PRSS23, DNAJB5, PTGS1, ADGRF1, MAPK14, SOX4, PRAME, CA8, CDK6, PCLAF, CCNF, TYRO3, CEP55, PARPBP, HMGCS1, ARID5B, RASGRP2, GALNT5, PRKX, SAPCD2, TIPE1, ALPK3, FCHO1,
MTUS1, OTUB2, TK1, CCND3, VIM, PDP1, EGFL7, EEIG2, FAM111B, PTTG1, TTK, TRIB1, FAT1, HOXB7, ALG13, FAIM, SEC14L1, NOTCH3, ASIC1, LTBP1, G2E3, PRXL2C, NR2F2, CCNB1, ZNHIT1,
NFAT5, GPATCH3, RASSF2, TGFB1I1, AURKA, KLHL21, HSH2D, RAP1GAP, B2M, PLK1, TMEM64, KIF20A, JUN, GMNN, XIRP1, FBXO31, HSPA1L, DLGAP5, CDC123, DEPDC7, MERTK, TOB1, IP6K2, ARL6IP1
